CPC016 HT29 6H-api-2-10.0
Homo sapiens, Enrichr library LINCS L1000 Chem Pert

Set type: genes differentially expressed after treatment with a drug or compound
Resource: https://clue.io/

Up-regulated or higher (14):
- HNRNPH2 (heterogeneous nuclear ribonucleoprotein H2)
- NOX4 (NADPH oxidase 4)
- CRYGC (crystallin gamma C)
- NUDT7 (nudix hydrolase 7)
- CRYGB (crystallin gamma B)
- UTP25 (UTP25 small subunit processome component)
- LARP1 (La ribonucleoprotein 1, translational regulator)
- ALOX5AP (arachidonate 5-lipoxygenase activating protein)
- JPT2 (Jupiter microtubule associated homolog 2)
- BNC2 (basonuclin zinc finger protein 2)
- CUL9 (cullin 9)
- HNF4A (hepatocyte nuclear factor 4 alpha)
- DRD1 (dopamine receptor D1)
- COPS8 (COP9 signalosome subunit 8)

Down-regulated or lower (2):
- CORO1A (coronin 1A)
- DDX19A (DEAD-box helicase 19A)
